Clonazepam-2500 mg/kg in CMC-Rat-Heart-3d
Rattus norvegicus, Enrichr library DrugMatrix

Set type: genes differentially expressed in rat or human cells and tissues after a compound
Resource: https://ntp.niehs.nih.gov/drugmatrix/

Up-regulated or higher (297):
Aldh6a1, Timm8a1, Asic3, Ndufb11, Mrfap1, Bri3, Atp6v1c1, Rock2, Hspa8, Pts, Popdc2, Tyrobp, Psme2, Bzw2, Mybpc3, Acyp1, Btbd2, Perp, Nedd4, Olig1, Mgp, Lmcd1, Fundc1, Ppp1r3c, Cmbl,
Slc25a4, Pdk4, Dusp7, Qki, Galnt2, Dpp7, Phlda1, Ldhb, Kcnk3, Cdk19, Cyb5b, Depp1, Vegfa, Gfpt2, Prps1, Polr2c, Adprhl1, Sdhb, Snrnp40, Retsat, Adipor2, Med1, Tcea3, Serping1, Mtdh,
Tprg1l, Egr1, Psmd4, Dst, Prdx1, Eef1b2, Eif5, Glod5, Spink8, Clp1, Cxxc5, Puf60, Esd, Abhd8, Psmd2, Ube2b, Gbe1, Ifrd1, Bmpr2, Egln1, Cdc42, Hddc3, Xirp1, Fos, Gja1,
Commd8, Etf1, Snw1, Wbp2, Tns1, Tacr1, Fhl1, Dusp2, C1qc, Pdlim3, Stat2, Apoo, Hprt1, Lyve1, Pgm5, Pgap6, Mrpl15, Atp5f1a, Sertad1, S100b, Pole4, Brd2, Usp18, Isg20l1, Mgat3,
Cops4, Bag3, Jam2, Vps51, Ddx6, Ypel3, Per1, Rtl8a, Vdac3, Glul, Rhot1, Sik1, Junb, C10h1orf35, Ccdc47, Amfr, Gadd45a, Nap1l4, Zfp36, Tob2, Atp6v0b, Tsc22d4, Stmp1, Emc3, Btg2,
Akr1a1, Bcas2, Klf4, Cisd2, Rnf114, Rraga, Tsc22d1, Sar1b, Adamts1, Rpl23, LOC100910973, Ttn, Ccnt2, Dram2, Inhbe, Rgs2, Cryab, Trim72, Txlnb, Coa5, Atp5mc1, Fam162a, Atf3, Psmd3, Samd9,
Podxl, Igfbp3, Abra, Klc1, Lman1, S100a9, Igfbp6, Cebpd, Ppa1, Psmb10, Kmt5c, Selenow, Tmem50a, Banf1, Adora3, Pacsin3, Dync1li2, Rrad, Ndufb5, Oas1k, Aoc3, Sat2, Thap3, Rai14, Nexn,
Gda, Sgcb, Clic2, Ifit2, Atp5f1d, Creg1, C1qb, Zfx, RT1-Da, Anxa5, Txn1, Ybx1, Lamp1, Ehd1, Ucp2, Ddc, Vps25, Oxr1, Golga4, Cox6a2, Cd63, Nlgn2, Irf7, Gpc1, Vdac2,
Helz2, Trim63, Ifit3, Psenen, LOC690109, Slc6a8, Mrps12, Tmem147, Lmod2, Rbm8a, Tnfsf12, Scn4a, Tpt1, Slc25a30, Sdhd, Tmem50b, Cavin1, Ybx3, Hypk, Cdkn1a, Trnt1, Irf1, Fam174a, Pecr, Ndufaf8,
Mef2a, Psmb9, Cops9, Dkk3, Park7, Cxcl9, Enc1, Tubb4b, Ldaf1, Cpne3, Csde1, Clu, Sumo3, Npc2, Id1, Rnf10, Thada, Etfb, Gpr21, Ppp2ca, Serf2, Cisd1, Klf9, Ankmy2, Cpd,
Calm3, Stat3, Aifm1, Dlc1, Hrc, Kcna2, P4ha1, Pmvk, RGD1561181, Dusp5, Ndufa3, Jun, Gatad2b, Armc10, Cyp51, Cavin3, Ccng1, G0s2, Psmd6, Uqcc2, Nptxr, Sod1, Hmga2, Churc1, Fyttd1,
Hrg, C1qa, Cyp2c6, Cox8b, Fhl2, Polr2i, LOC120101643, Slc6a18, Scn7a, Ppp1ca, Pnrc1, Rps11, Baat, Dapk1, Hspb6, Ndufa5, C17h6orf62-ps1, Wars1, Lamtor2, Folr1, Txnip, Hbs1l

Down-regulated or lower (303):
Acaa2, Acadl, Acadm, Acads, Acadvl, Acat1, Acot13, Acsl1, Acta1, Actn2, Acy1, Adam15, Adamtsl4, Afg3l2, Akr1b1, Akt1, Akt2, Alas1, Alas2, Alkbh3, Ammecr1l, Ankrd10, Ankrd13c, Ap1s2, Ap2m1,
Araf, Arap1, Arhgap21, Arid2, Arl6ip5, Atp1b1, Atp5f1c, Atp5mc2, Atp5mf, Atp5pb, Atp5po, Babam2, Bag6, Bckdk, Bola3, Bpgm, Bpnt1, Btbd1, C13h1orf115, C20h6orf136, Calm2, Canx, Casq1, Casq2, Cav1,
Cavin2, Ccdc141, Ccn2, Cd74, Cdc5l, Chchd3, Chpt1, Cidea, Cisd3, Ckm, Clic5, Clk4, Col4a1, Col4a5, Col6a3, Cops6, Coq3, Cox10, Cox5a, Cox7b, Cpt2, Cr1l, Crat, Cs, Csrp1,
Csrp3, Ctbp1, Cycs, Dab2ip, Dcn, Decr1, Dennd5a, Dhrs1, Dhrs11, Dhrs7c, Dlat, Dnajc15, Dnpep, Dsp, Dstn, Dusp3, Dynll1, Echdc2, Eci3, Egln3, Ehd2, Ehd4, Eif5b-ps1, Eln, Ephx2,
Ezr, Fabp4, Fads3, Fblim1, Fbln5, Fitm1, Flna, Fth1, Fyco1, Gclm, Gpcpd1, Grn, Grpel1, Gstp1, Hadh, Hcfc1r1, Herpud1, Hhatl, Hibadh, Hk1, Hmgn3, Hopx, Hsf1, Hspa5, Hspb3,
Hspe1, Ibsp, Idh3a, Idh3g, Igfbp5, Ints14, Ipo13, Itga7, Jup, Kgd4, Klhl41, Kmt2b, Lamb2, Ldb3, Ldha, Ldhal1, Lhfpl6, LOC100125365, Loxl1, Lrpprc, Lsm5, Ltbp4, Lum, Manf, Me3,
Mfap5, Mfn2, Micos10, Mims1, Mlip, Mlycd, Mmp15, Mpc1, Mrpl11, Mrpl17, Mrps30, Mrps35, Mrps9, Mtch2, Mtmr6, Myadm, Myh9, Myl3, Mylk3, Ndufb10, Ndufb8, Ndufs6, Ndufv2, Nek7, Neurl2,
Nfe2l2, Nid2, Nit2, Nme2, Nnt, Nr0b2, Nrep, Nudt7, Obscn, Ola1, P4hb, Pabir1, Pccb, Pcsk6, Pdia3, Pdk1, Pdk2, Pdrg1, Pfkm, Pgam1, Pgk1, Pgm2, Phb2, Phldb1, Pitpnb,
Pklr, Pkp2, Plcg1, Plec, Plk2, Pls3, Plxnd1, Pmp22, Pnpla2, Polr2f, Popdc1, Ppfibp1, Ppif, Ppm1b, Ppp1cb, Ppp1r18, Prdx2, Prph, Psmb7, Psme1, Tep1, Pyroxd2, Rab11a, Rack1, Ramp2,
Rangrf, Rbis, Rcan2, RGD1565889, Rhoa, Rhoc, Rpl10, Rpl10a, Rpl12, Rpl29, Rpl32, Rpl6, Rps10, Rps15, Rps17, Rps19, Rps3a, Rps6, Rpsa, Rtn2, Samm50, Schip1, Sdcbp, Sec31a, Selenof,
Selenop, Slain2, Slc12a7, Slc25a20, Slc25a3, Slc35f5, Slc38a2, Slc4a3, Sln, Smad5, Smarcd3, Sod2, Sorbs1, Sorbs2, Sox18, Sparc, Sparcl1, Spop, St3gal5, Stard7, Strn4, Suclg1, Sulf2, Swi5, Tagln2,
Tfam, Tfrc, Timm10, Tln1, Tmem14c, Tmem41a, Tmem65, Tnni3, Tnni3k, Tpd52l1, Tpm1, Trak1, Trappc2, Tspan3, Tuba1b, Tubb5, Ubr5, Unc5a, Uqcc1, Uqcrc2, Uqcrh, Urgcp, Urod, Vegfb, Vim,
Wsb2, Yaf2, Ywhah
